Organism: Homo sapiens
Source: Enrichr library RNAseq Automatic GEO Signatures Human
Set type: genes differentially expressed between conditions of a GEO RNA-seq study

Up-regulated or higher (250):
ARHGEF10L, RPL17, TPP1, SNTB1, RBCK1, PHF21B, CTSB, SERPINA3, LGALS3BP, RCAN1, MTRNR2L11, NPAS1, AC243945.1, PNMA6A, MTRNR2L6, HDAC5, STRCP1, IL20RA, RPS7, RIMS3, GAA, TMEM120B, NR1D1, CD68, STC2,
KCNG1, CDC42EP5, KLHDC7B, CTSD, DCST1, SCRN2, RPL34, ARHGAP23, PRPF40B, EML2, TNFRSF10B, NFKBIA, SYNE3, RPL4, RPL9P8, PAQR6, TSTD1, TMEM92, SLC22A17, PDZD4, SLC13A3, LRRC32, ARHGAP44, C2CD4B, MBOAT1,
RPS3A, BACE2, GM2A, MYO15A, HERPUD1, PLB1, SEC31B, STEAP1, RP11-572P18.1, ZC3H12A, IDUA, ACBD4, DNM1, ANKRD29, SOX4, CITED4, MIA2, GABRD, TLR5, FIBIN, TLR9, MYH7B, CLIP2, SH3PXD2B, NOP53,
GDF15, CYP2B7P, PYGB, EEF2, PGGHG, ATG16L2, HLCS, IGBP1, CTSF, RPL10A, ARSA, NFATC1, PANX2, SLC44A4, MEIS3, ARHGEF25, JMY, KLK13, MCHR1, GTPBP2, HLA-DMB, DDIT3, SRRM3, KCNF1, COL7A1,
RPL13A, DDIT4, RP11-295K3.1, SESN2, TMEM198B, DTX1, CPNE7, GAS7, SUMF2, TFCP2L1, FOSL2, SERPINA1, LDHD, APOL6, DRAM2, DCST2, GYG2, SCGB1D2, SEPHS2, TNFAIP2, RPL23, ADCY1, MOV10L1, PLCH2, PATL2,
SCGB2A1, MTRNR2L10, EEIG1, RPS8, ID4, RASGEF1A, HSD17B8, PLD3, CEACAM5, AZGP1, KCNU1, CTB-63M22.1, UCP2, MXRA8, ENO2, MAPK8IP2, ABHD14B, SMC1B, GRID2IP, RBM6, BEX4, IFITM10, UBXN1, RBAK-RBAKDN, RPL26,
GOLM1, C1RL, SHMT2, OPHN1, BCL6, TNXA, SLC35F6, ZNF703, PCSK1N, SAMD14, RP5-1187M17.10, RPL3, GCHFR, PPM1M, IL3RA, B3GAT1, UNC93B1, XYLT2, LCN2, MTRNR2L4, MAN2B1, DPH5, CHAC1, EEF1A1, SULT1A2,
DBP, CALR, SDF2L1, FCGBP, LRG1, TGIF1, DEPTOR, SLC4A7, PDLIM3, METTL27, MTRNR2L8, SERPINA5, RPS15A, GPCPD1, PPM1J, GPR176, ADGRL1, PPM1H, RPL31, ASIC1, ENTPD3, SCNN1D, RP11-949J7.8, RGS11, COL6A2,
UNC5B, FTH1, PCED1A, FAM171B, SLC3A2, NANOS1, LCN12, BAIAP3, SCNN1B, LAMA3, EIF3H, EIF3E, SERPINA6, CIITA, ENTPD6, KLHDC9, SLC43A1, NFKB2, TNXB, EIF4B, SNRK, RPLP0P2, TRIM73, COL16A1, CIMAP1B,
OR2H2, TRABD, RPL36A, RNF150, NBR2, PIGR, ERN1, NEIL2, RGS9, MOCOS, AC234582.1, CBX4, LURAP1, SLC39A10, GDPD1, MYH15, MTRNR2L1, PALM, BBC3, PELI1, ADM2, RPL7, RNF145, RPS27, TMPRSS3

Down-regulated or lower (250):
ABCC2, AC104534.3, AC240274.1, ACACA, ACAT2, ACER2, ACLY, AGO2, AKT1, ALDH4A1, ANO1, ANTXR1, ANXA1, APOBR, AR, ARHGAP21, ARHGAP39, ARL2BP, ARL6IP1, ARRB1, ASAP1, ATP7B, BANK1, BASP1, BDP1,
BMI1, BPIFA4P, BPIFB2, BPTF, BZW1P2, C2CD2L, C9orf152, CA8, CAPN9, CBL, CCAR1, CDC16, CDK2AP1, CES5AP1, CHST10, CILK1, CLCA2, CNOT6, COL5A2, CORO1C, CORO7-PAM16, CRACR2A, CRAT, CRIP1, CRNKL1,
CTNND2, CTTNBP2, CXCL17, CYP51A1, DBI, DDX3X, DHCR24, DHCR7, DLAT, DNPEP, DOK7, DST, DTNA, DYNLL1, DYSF, EBP, EFNB2, EIF4G2, ELOVL6, EP300, EPC2, EPHB3, ERG28, EVL, EWSR1,
FADS1, FADS2, FAIM, FAM13B, FAM168B, FARP1, FASN, FBP1, FDFT1, FDPS, FGFR4, FSD1L, GALNT10, GCNT1, GNAQ, GNMT, GNRHR2P1, GPC6, GSTM3, GSTZ1, GTF2A1, GUCY1A2, H2BC9, HCAR1, HDAC4,
HIPK3, HMGB1P5, HMGB3, HMGCR, HMGCS1, HMGN2, HNRNPH1, HNRNPM, HP1BP3, HRAS, IBA57, IDI1, INSIG1, INTS6, ITGB1BP1, JMJD6, KCND2, KIF1C, KIF21A, KMT2D, KPNA2, KPNA4, KREMEN1, LANCL2, LDLR,
LMO3, LPIN1, LRP8, LRRC37A4P, LRRK2, LSS, LYPD6, MAN1A1, MAP4K4, MARCKSL1, MCF2L, MEGF9, MID1, MISP, MMAB, MSMO1, MT2A, MTCL2, MVD, MVK, MYORG, NBPF1, NCOA5, NCR3LG1, NPR3,
NRK, NRP1, NSDHL, NSMAF, ODC1, ODF2, OR7E47P, OSBPL10, P2RY10, P2RY2, PAK2, PALLD, PCSK9, PCYT2, PGCKA1, PHF2, PIK3C2B, PILRB, PKM, PLS3, PLXNB1, PPP1CA, PPP2R3C, PRSS23, PTBP3,
PTPRG, QPRT, RARRES1, RBM3, RBPMS, RNF43, RP11-115D7.3, RP11-1415C14.4, RP11-651P23.4, RUSC1, S100A10, S100A16, S100A6, S1PR3, SBK1, SCD, SCML1, SEC16A, SEC23A, SEPHS1, SETD1B, SFN, SIDT1, SLC12A2, SLC29A2,
SLC35B4, SLC35D1, SLC36A4, SLC39A8, SLC9A2, SMYD2, SNTB2, SOX6, SPTAN1, SQLE, SRSF2, SRSF3, STAC2, STAG1, STOM, SUSD1, TAF9B, TAX1BP3, TEAD1, TEN1-CDK3, TENM3, TGFB3, TGFBR1, TJP2, TLE3,
TMEM131L, TMEM158, TNC, TNFRSF19, TNFSF15, TP53I3, TRAM2, TRGC1, TRGC2, TRIM29, TRIM3, TRIM36, TUBA1A, TUBB2A, TUBB3, TWSG1, UPF3A, USF1, USP41P, UTRN, VANGL1, VCAN, WHRN, ZMYND11, ZNF713

Set: Identify Neuropilin-1 Bt-474 Model GSE106638 1
Study: GSE106638
